Set: CRCGN017_MCF10A.TP53.M_24H:P13
Species: Homo sapiens
Database: Harmonizome dataset Carcinogenome Chemical Perturbation Carcinogenicity Signatures
Description: cyclophosphamide 101.35 um perturbation at 24 h in MCF10A.TP53.M (Carcinogenome)
Set type: small molecule perturbation
Association: gene-small molecule perturbation associations by differential expression of gene following small molecule perturbation
Measurement: gene expression by L1000 assay

Increased expression (7):
KLHL21, FGFR4, APBB2, ST6GALNAC2, BAMBI, CNRIP1, FIP1L1

Decreased expression (7):
- ACOT9 (acyl-CoA thioesterase 9)
- ADI1 (acireductone dioxygenase 1)
- KIF20A (kinesin family member 20A)
- PSMB8 (proteasome 20S subunit beta 8)
- UFM1 (ubiquitin fold modifier 1)
- TCTA (T cell leukemia translocation altered)
- ACY1 (aminoacylase 1)
